Organism: Homo sapiens
Source: CM4AI KOLF21J CRISPRi Gene Perturbation Atlas, Harmonizome

Up-regulated genes (248):
ABCA3, ABCA4, ACBD5, ACSM4, ADCY4, ADRA2C, ADTRP, AICDA, AIPL1, ALDH8A1, ALX4, ANGPTL5, ANKRD55, ANTXRL, APOL1, APTX, AQP1, AQP4, ASCL1, ASGR2, ATP10B, AVPR1A, B3GALT2, BMP5, C11orf42,
C16orf78, C2orf66, C3orf80, C5AR2, C6orf58, CATSPER3, CBLN3, CCDC195, CD80, CDC45, CDH17, CELA3A, CENPX, CEP295NL, CLCN4, CLU, CNN1, CNTF, COL17A1, CPA3, CREB3L3, CRTAM, CSAG1, CYB561, CYP2C8,
CYTH3, DBN1, DBT, DEFB105A, DES, DHH, DHRS9, DMAC2L, DNAJC28, DNASE1L3, DSG3, DUOX2, EBLN1, EDAR, ELOVL4, ENPP6, EPX, EZHIP, F13B, FAIM2, FASTKD1, FGL2, FIGN, FOXB2, FPR1,
FUT3, GARIN6, GJB5, GLDN, GLYATL1B, GNA15, GNG8, GOLGA6A, GPAT2, GPR146, GPRC5D, GRAMD2A, GRID1, GSTT4, HDAC5, HECTD4, HK3, HLA-F, HSPA4, IFNK, IL17REL, IRGC, ITPKA, KANK4, KCNA1,
KCNC2, KCNK9, KCTD8, KLHL29, KRT28, LAMB3, LANCL3, LAPTM5, LECT2, LGI2, LHX5, LILRA6, LOC124906010, LRRC15, LRRC38, LRRIQ4, LST1, LY6G5C, MAD1L1, MAGEA12, MAGEB1, MAGIX, MAJIN, MINDY4B, MPP4,
MRPL43, MTG1, NAA20, NDST4, NEDD1, NEK4, NIPAL4, NIPSNAP3B, NLRP6, NPIPB9, NPPA, NR4A3, OCM2, ODAPH, OMD, OPRL1, OR2AJ1, OR52N5, OR6X1, OVOL1, OVOL3, PAX9, PCDHA2, PCDHA7, PCDHGA2,
PGLYRP2, PHOSPHO1, PLCH1, PLD4, PLET1, PNLIPRP1, POLR2J3, PPBP, PPP1R27, PRPH, PRR23A, PSG8, PXDC1, RASD2, REELD1, REN, RHCG, RHOXF2, RHPN2, RIMS3, RPEL1, RS1, RSPO3, RUFY4, SAG,
SAXO3, SCGB1A1, SCGN, SCIN, SCRT2, SDF2L1, SEMA3E, SERINC4, SERPINA12, SETD1A, SLC15A5, SLC22A25, SLC22A6, SLC22A9, SLC25A31, SLC30A2, SLC38A12, SLC4A3, SLC6A20, SLC6A4, SLC9C2, SMIM28, SMYD1, SOWAHB, SOX18,
SPATA31G1, SPATA4, SSTR1, ST18, STEAP4, SYT15, TAAR1, TAPBPL, TAS2R46, TAS2R5, TAT, TBCEL, TGFBR2, TGM1, TLDC2, TLR1, TLR7, TLX2, TM4SF20, TMEM238L, TMEM273, TMPRSS11A, TMPRSS13, TRDMT1, TREML1,
TRIM56, TRIM65, TSPAN32, TTC36, UBA7, UGP2, UPK3A, VAT1L, VCX3A, VSTM1, VWA3B, VXN, WFDC10A, WFDC6, WNT9B, ZBTB16, ZC3H12D, ZFP92, ZNF527, ZNF582, ZNF98, ZNRF4, ZP2

Silenced gene: ZNF528
